CPC012 SKB 24H-BRD-K72238567-10.0
Homo sapiens, Enrichr library LINCS L1000 Chem Pert

Set type: genes differentially expressed after treatment with a drug or compound
Resource: https://clue.io/

Up-regulated or higher (59):
NR2E3, TMEM97, APOOL, C6orf62, ENPP1, LILRB3, CDC14B, CYP1A2, RETSAT, KRT5, PVALB, NOX5, TNFAIP8, NPBWR2, FAM234B, DNPH1, PVR, FRMPD1, CLN3, ITGA2B, HNRNPA3, TAPT1, TCF3, TAF1A, DICER1,
IGHM, NOX4, P2RY14, TRIM38, LMX1B, DIMT1, APMAP, CDK10, ICMT, TNFRSF25, NUDT18, COX7B, CDYL, MEIS3P1, ACSL5, CCND2, CBLB, MTA1, KRT4, TMEM132A, BBIP1, NCR3, COPS8, PLD1, HUNK,
GABBR2, KNOP1, NSUN6, HLA-DRA, ECEL1, GTF2E1, ITCH, NBR1, FERMT2

Down-regulated or lower (47):
GDPD5 FBN1 NOSIP ASPH CORO1A HNRNPL SLC19A4P OXA1L HSD17B11 FOXG1 CCND3 FAIM SFN PTK2B CEP85 EML3 CNOT4 REG1CP GOSR1 BNIP3L ADH7 CYLD AURKA PHGDH CA12
PLXNA1 RAC2 SCP2 IGFBP1 CASP6 NOP14-AS1 C11orf71 KLHL21 ABAT GRB10 MNAT1 COQ8B FBXL6 PRCP EPRS1 GPR65 ZSCAN12 SOX11 GZMB GLP2R ZYX CSTF1
